# LJP005 A375 24H-PLX-4720-10

Organism: Homo sapiens
Source: Enrichr library LINCS L1000 Chem Pert
Set type: genes differentially expressed after treatment with a drug or compound
Resource: https://clue.io/

Up-regulated or higher (183):
GAS6, ST6GALNAC2, VPS13C, SCGB2A1, LGR5, VTCN1, FOSL2, SERPINF1, EFNA1, CFB, CXCR4, MVP, GLUL, LAMP2, CRYAB, BCL6, CBS, MXI1, HMOX1, HCFC1R1, PIK3C2B, ALDH6A1, C14orf132, NRCAM, NFIL3,
ATP1A2, MYO1D, GSN, SPG11, OLFML2A, TPP1, ATF3, GAS1, TRIM22, JUN, PPIC, SOX4, NCAM1, LAMB2, SCPEP1, DNAJB2, GPNMB, ANXA4, ABLIM1, MTSS1, MTUS1, OPTN, ERBB4, GM2A, MAGI2,
METRN, NFKBIA, C1S, FOLR1, DMPK, GATA6, OBSL1, YPEL5, FAM117A, GSDMB, OSR2, SCGB2A2, TRAPPC6A, NUPR1, GOLGA8A, PBXIP1, BBS1, SELENBP1, FOXO1, PROM1, HBP1, PTGS1, GPM6B, PLEKHB1, MATN2,
IFI6, CFD, TGFBR3, TUBB2B, CTSA, SOX2, PNRC1, SH3BGRL, PLAAT3, PTN, SULT1A1, TENT5A, UCP2, RETREG1, IRF9, ALDH2, FEZ1, TNFSF10, DKK3, PYCARD, EFS, DEPTOR, FTH1, CTSF, FDXR,
NEAT1, RASSF2, IFITM1, PRUNE2, SCRG1, HOOK2, CRABP2, SPATA20, SQOR, BTG2, ARMCX2, GPC1, LRRC8D, TPD52L1, GBP2, OSBPL9, NBR1, AHNAK, VAV3, MAGED2, SCGB1D2, GOLGA8B, APBB2, PEG3, TNS3,
GAA, ARHGAP32, IGFBP5, BTG1, PLAAT4, SIDT2, ID2, STON1, PBX1, COL14A1, DDR1, ERBB2, HLA-DRA, DDX17, MXRA5, PCK2, ORAI3, HLA-DRB1, BST2, H2AC6, RPL31, CAPN3, SLC67A1, LMBRD1, EPHX1,
HLA-E, MEF2C, H2BC5, SLC7A7, GOLGA8H, OSBPL1A, SELENOP, ACKR3, NFE2L1, PDZRN3, MTMR11, CCN3, GPC4, RABAC1, ASS1, HLA-DPA1, MINDY1, FCGBP, SLC6A8, OGN, TPM2, PDGFD, C1R, EFEMP2, SSPN,
C1RL, SPON2, QPRT, KLHL24, CBLB, MAF, IDH1, TRIM2

Down-regulated or lower (188):
CDCA3, CKS2, SPRY4, ALDH1A3, RGS4, DUSP6, CXCL1, CACYBP, IL13RA2, CDK1, LIG1, FOSL1, MAD2L1, EXO1, ELK3, AURKB, GTSE1, HMGA1, ENC1, ETV1, CST1, TARP, PBK, PNP, MALL,
SHCBP1, PHLDA1, ITGB5, MCM5, INHBA, COL4A2, TOP2A, H2AZ1, NFIB, BAG3, STMN1, HMGA2, NF2, AMD1, KIF18B, CIT, FN1, TMPO, SMC4, DTL, APOBEC3B, TCL1A, STX1A, HSPH1, SNRPB,
LMNB2, IGFBP7, SRSF2, LIF, ECT2, DSCC1, UBE2S, PLK1, RAD51, MCM10, UPP1, ETV4, BOP1, GINS2, RFC3, MYBL1, MKI67, ETV5, KIF14, CDC42, BUB1, PTGES3, TGFA, PGC, EIF4E,
MAFF, CDCA4, MICB, CENPN, HNRNPAB, TK1, GINS1, PAICS, MCM4, SPRY2, AURKA, SFN, SRSF7, FCN1, TYMS, IER3, CCND1, VRK1, NCAPG, CCNA2, CDC20, POLE2, GEM, BRCA1, CCNF,
TGFBR2, CENPA, UBE2C, CDK2, RRM2, CENPE, RAD51AP1, MCM7, HJURP, DEPDC1, SPARC, KIF20A, DCK, EFHD2, RFWD3, FABP5, AGTR1, DKK1, SRSF3, CKS1B, ANP32E, CD24, ZWINT, TM4SF1, SNRPG,
KIF23, ACTN1, HSPA8, HMMR, DUSP5, SPC25, NT5E, CDC45, NEIL3, UAP1, EPHA2, EXOSC9, MMP1, HSP90AA1, TRBC1, SPAG5, NETO2, NET1, ANXA3, S100A2, SPTAN1, CENPF, NUSAP1, RFC2, SLC20A1,
ASPM, CDCA8, MYBL2, CHORDC1, KIF11, BIRC5, CENPU, TLR4, CDKN3, RACGAP1, CDC6, TPX2, ACAT2, FEN1, PMAIP1, TRIP13, DLGAP5, TFAM, PHLDA2, HMGB2, ASF1B, ATAD2, KIF15, PARP2, IGFBP3,
STK17A, TACC3, NEK2, YKT6, TXNDC9, KRT18, S100A9, DNAJC9, CEP55, MICAL2, GPRC5A, DUSP4, FOXM1
